Organism: Homo sapiens
Source: BioGRID ORCS
Library: CRISPRn UPS targeted library (Weiss, 2022) (CRISPRn, knockout, Cas9)
Format: Pool, phenotype screen
Genes scored: 774
Analysis: MaGeCK
Hit criterion: Score.2 (p-Value) < 0.05
Study: Feng R (2022), PMID 36224385

Hits (28):
- HBG_Promoter: Log2FC 5.01
- UHRF1 (ubiquitin like with PHD and ring finger domains 1): Log2FC 3.68
- ZBTB7A (zinc finger and BTB domain containing 7A): Log2FC 3.49
- PAFAH1B1 (platelet activating factor acetylhydrolase 1b regulatory subunit 1): Log2FC 3.14
- CUL3 (cullin 3): Log2FC 2.69
- VHL (von Hippel-Lindau tumor suppressor): Log2FC 2.67
- CNTL_BCL11A: Log2FC 2.29
- UBE3B (ubiquitin protein ligase E3B): Log2FC 1.76
- RNF7 (ring finger protein 7): Log2FC 1.71
- SPOP (speckle type BTB/POZ protein): Log2FC 1.58
- RBBP5 (RB binding protein 5, histone lysine methyltransferase complex subunit): Log2FC 1.52
- ELOC (elongin C): Log2FC 1.48
- RNF185 (ring finger protein 185): Log2FC 1.22
- CDC20 (cell division cycle 20): Log2FC 1.18
- AMFR (autocrine motility factor receptor): Log2FC 1.18
- UBE4B (ubiquitination factor E4B): Log2FC 1.17
- TRIM4 (tripartite motif containing 4): Log2FC 1.14
- TRIM2 (tripartite motif containing 2): Log2FC 1.02
- ZNRF4 (zinc and ring finger 4): Log2FC 0.987
- USP38 (ubiquitin specific peptidase 38): Log2FC 0.941
- BACH1 (BTB domain and CNC homolog 1): Log2FC 0.928
- SHPRH (SNF2 histone linker PHD RING helicase): Log2FC 0.775
- MKRN2 (makorin ring finger protein 2): Log2FC 0.763
- CNTL_P: Log2FC 0.758
- RNF20 (ring finger protein 20): Log2FC -0.0582
- SNRNP40 (small nuclear ribonucleoprotein U5 subunit 40): Log2FC -0.487
- OTUD5 (OTU deubiquitinase 5): Log2FC -0.704
- RNF186 (ring finger protein 186): Log2FC -0.76

Screen: Regulation of globin expression (HbF/HbA) in HUDEP-2, Differentiation Medium
Authors screened for UPS genes that were enriched in an HbF expressing set of cells, suggesting that KO of the gene induces fetal hemoglobin (HbF) expression instead of adult hemoglobin (HbA) expression
Cells: HUDEP-2 (Umbilical cord erythroid progenitor)
Setup: Other, 5 Days, Differentiation Medium
Phenotype: protein/peptide accumulation
